CPC006 MCF7 24H-cay10594-20.0
Homo sapiens, Enrichr library LINCS L1000 Chem Pert

Set type: genes differentially expressed after treatment with a drug or compound
Resource: https://clue.io/

Up-regulated or higher (49):
- MPZL1 (myelin protein zero like 1)
- CBFA2T2 (CBFA2/RUNX1 partner transcriptional co-repressor 2)
- IGHMBP2 (immunoglobulin mu DNA binding protein 2)
- MAP3K12 (mitogen-activated protein kinase kinase kinase 12)
- INTS9 (integrator complex subunit 9)
- ATP1B1 (ATPase Na+/K+ transporting subunit beta 1)
- CDC20 (cell division cycle 20)
- GHR (growth hormone receptor)
- DSG2 (desmoglein 2)
- MSH6 (mutS homolog 6)
- BTF3P11 (basic transcription factor 3 pseudogene 11)
- SIGLEC8 (sialic acid binding Ig like lectin 8)
- NRG1 (neuregulin 1)
- PTPRA (protein tyrosine phosphatase receptor type A)
- GMNN (geminin DNA replication inhibitor)
- MTMR1 (myotubularin related protein 1)
- HSPA13 (heat shock protein family A (Hsp70) member 13)
- ASB4 (ankyrin repeat and SOCS box containing 4)
- ITCH (itchy E3 ubiquitin protein ligase)
- NAXD (NAD(P)HX dehydratase)
- DLGAP4 (DLG associated protein 4)
- CHRDL1 (chordin like 1)
- HLA-DRA (major histocompatibility complex, class II, DR alpha)
- FBXO9 (F-box protein 9)
- CFAP45 (cilia and flagella associated protein 45)
- CYBB (cytochrome b-245 beta chain)
- SPP1 (secreted phosphoprotein 1)
- CLCN7 (Cl-/H+ antiporter 7)
- ATP2B2 (ATPase plasma membrane Ca2+ transporting 2)
- ENPP1 (ectonucleotide pyrophosphatase/phosphodiesterase 1)
- ATP2B3 (ATPase plasma membrane Ca2+ transporting 3)
- AP1S1 (adaptor related protein complex 1 subunit sigma 1)
- APMAP (adipocyte plasma membrane associated protein)
- PPP1R14B (protein phosphatase 1 regulatory inhibitor subunit 14B)
- KCNK7 (potassium two pore domain channel subfamily K member 7)
- CLTA (clathrin light chain A)
- CLPX (caseinolytic mitochondrial matrix peptidase chaperone subunit X)
- ABL1 (ABL proto-oncogene 1, non-receptor tyrosine kinase)
- PLPBP (pyridoxal phosphate binding protein)
- KPNA6 (karyopherin subunit alpha 6)
- COPZ1 (coat protein complex I subunit zeta 1)
- CR2 (complement C3d receptor 2)
- MEAK7 (MTOR associated protein MEAK7)
- HUS1 (HUS1 checkpoint clamp component)
- NOTCH1 (notch receptor 1)
- CDC14B (cell division cycle 14B)
- TMEM230 (transmembrane protein 230)
- KIF5B (kinesin family member 5B)
- CTSL (cathepsin L)

Down-regulated or lower (13):
ABCD1, ADRB2, BABAM2, BTNL3, CELA2B, CEMP1, DEPDC1, DNPH1, FOXJ3, GAP43, GOLGB1, OXCT1, SMC4
